# CPC016 NPC 24H-dau 5884 hydrochloride-10.0

Organism: Homo sapiens
Source: Enrichr library LINCS L1000 Chem Pert
Set type: genes differentially expressed after treatment with a drug or compound
Resource: https://clue.io/

Up-regulated or higher (38):
- ADRA1A (adrenoceptor alpha 1A)
- ALDH18A1 (aldehyde dehydrogenase 18 family member A1)
- ALDH9A1 (aldehyde dehydrogenase 9 family member A1)
- ALDOA (aldolase, fructose-bisphosphate A)
- ATP2B3 (ATPase plasma membrane Ca2+ transporting 3)
- BAG3 (BAG cochaperone 3)
- BCL10 (BCL10 immune signaling adaptor)
- CEND1 (cell cycle exit and neuronal differentiation 1)
- CLEC1B (C-type lectin domain family 1 member B)
- CTSL (cathepsin L)
- CYCS (cytochrome c, somatic)
- DHRS7 (dehydrogenase/reductase 7)
- DIMT1 (DIM1 rRNA methyltransferase and ribosome maturation factor)
- ERO1A (endoplasmic reticulum oxidoreductase 1 alpha)
- FERMT2 (FERM domain containing kindlin 2)
- FKBP1A (FKBP prolyl isomerase 1A)
- GINS3 (GINS complex subunit 3)
- GNPAT (glyceronephosphate O-acyltransferase)
- HMOX1 (heme oxygenase 1)
- ITGB1BP1 (integrin subunit beta 1 binding protein 1)
- JPT2 (Jupiter microtubule associated homolog 2)
- KCND3 (potassium voltage-gated channel subfamily D member 3)
- KCNMA1 (potassium calcium-activated channel subfamily M alpha 1)
- KLHL35 (kelch like family member 35)
- KNG1 (kininogen 1)
- LOC145678
- MPP3 (MAGUK p55 scaffold protein 3)
- MYCBP2 (MYC binding protein 2)
- NR0B1 (nuclear receptor subfamily 0 group B member 1)
- NR0B2 (nuclear receptor subfamily 0 group B member 2)
- NRIP3 (nuclear receptor interacting protein 3)
- PPFIBP2 (PPFIB scaffold protein 2)
- SPDL1 (spindle apparatus coiled-coil protein 1)
- TBC1D1 (TBC1 domain family member 1)
- TCF12 (transcription factor 12)
- UGGT1 (UDP-glucose glycoprotein glucosyltransferase 1)
- YRDC (yrdC N6-threonylcarbamoyltransferase domain containing)
- ZNF329 (zinc finger protein 329)

Down-regulated or lower (16):
- CHIC2 (cysteine rich hydrophobic domain 2)
- ETS2 (ETS proto-oncogene 2, transcription factor)
- COL10A1 (collagen type X alpha 1 chain)
- ALDH6A1 (aldehyde dehydrogenase 6 family member A1)
- ALDH3B1 (aldehyde dehydrogenase 3 family member B1)
- AKR1C1 (aldo-keto reductase family 1 member C1)
- SPAG7 (sperm associated antigen 7)
- DNAJC22 (DnaJ heat shock protein family (Hsp40) member C22)
- FAS (Fas cell surface death receptor)
- COL11A1 (collagen type XI alpha 1 chain)
- EEF1D (eukaryotic translation elongation factor 1 delta)
- PUF60 (poly(U) binding splicing factor 60)
- IKBKE (inhibitor of nuclear factor kappa B kinase subunit epsilon)
- ARHGEF17 (Rho guanine nucleotide exchange factor 17)
- CEP135 (centrosomal protein 135)
- KCNK1 (potassium two pore domain channel subfamily K member 1)
